Set: PRT062607
Species: Homo sapiens
Database: Harmonizome dataset DeepCoverMOA Drug Mechanisms of Action
Link: https://pubchem.ncbi.nlm.nih.gov/compound/44462758
Set type: drug perturbation
Association: gene-small molecule associations by differential expression of gene following small molecule perturbation
Measurement: protein expression by mass spectrometry

High expression (100):
PAH, APOB, SLC16A6, TMEM59, NDFIP1, TNFRSF10D, ITM2C, AREG, RNF149, NDFIP2, ITM2B, GINM1, APLP2, MAP1LC3B2, NBR1, APOE, TSPAN3, FGFBP1, CLK1, TNFRSF10B, IL13RA1, IFNGR1, NPDC1, RNF130, SPINT2,
TNFSF9, TAX1BP1, LRP10, F5, FGFR4, LDLR, COL6A6, ADIPOR1, UGCG, EVA1C, GRN, APP, PCMTD1, TMEM248, HGFAC, RECK, B4GALT5, FDFT1, ENTPD7, ABCB4, TCEA2, RNF13, CLDND1, LRP11, DGCR2,
HMGCR, TMEM185B, CD63, HMGCS1, NCOA4, INHBA, ERBB3, FN1, FAT1, SERINC1, OSMR, ACVR1B, CLK4, PTPRS, SQLE, C1QTNF3, RHOB, HSD17B7, GNPTG, ALPK3, BMPR1A, HBA1, CTSL, APLP1, CRIM1,
NR3C1, KLC1, SERINC3, ACSS2, F2, GJC1, SLC4A2, SLC38A2, IL6ST, F10, F2RL1, BMPR1B, SQSTM1, RNASET2, LTBR, RNF19A, UNC5B, ADGRG6, PRG4, PDCD4, ATF3, SEMA3C, NEO1, LMBRD1, F13A1

Low expression (99):
- E2F8 (E2F transcription factor 8)
- NR1D1 (nuclear receptor subfamily 1 group D member 1)
- POF1B (POF1B actin binding protein)
- HIF1A (hypoxia inducible factor 1 subunit alpha)
- CHAC1 (ChaC glutathione specific gamma-glutamylcyclotransferase 1)
- PHLDA2 (pleckstrin homology like domain family A member 2)
- WSB2 (WD repeat and SOCS box containing 2)
- NES (nestin)
- MSH5 (mutS homolog 5)
- TNS4 (tensin 4)
- COA4 (cytochrome c oxidase assembly factor 4 homolog)
- EXO1 (exonuclease 1)
- ZNF142 (zinc finger protein 142)
- NABP1 (nucleic acid binding protein 1)
- IVNS1ABP (influenza virus NS1A binding protein)
- RRM2 (ribonucleotide reductase regulatory subunit M2)
- UBE2R2 (ubiquitin conjugating enzyme E2 R2)
- AEN (apoptosis enhancing nuclease)
- TUT1 (terminal uridylyl transferase 1, U6 snRNA-specific)
- FBXO5 (F-box protein 5)
- ALMS1 (ALMS1 centrosome and basal body associated protein)
- TPGS2 (tubulin polyglutamylase complex subunit 2)
- ZMYND19 (zinc finger MYND-type containing 19)
- MT2A (metallothionein 2A)
- IFFO1 (intermediate filament family orphan 1)
- ZNF428 (zinc finger protein 428)
- HOXA9 (homeobox A9)
- PRELID3B (PRELI domain containing 3B)
- ADI1 (acireductone dioxygenase 1)
- PRR3 (proline rich 3)
- NGFR (nerve growth factor receptor)
- SYTL3 (synaptotagmin like 3)
- ID1 (inhibitor of DNA binding 1)
- KNSTRN (kinetochore localized astrin (SPAG5) binding protein)
- HELLS (helicase, lymphoid specific)
- SATB2 (SATB homeobox 2)
- TPM2 (tropomyosin 2)
- RESF1 (retroelement silencing factor 1)
- RND3 (Rho family GTPase 3)
- OCIAD2 (OCIA domain containing 2)
- UBE2G2 (ubiquitin conjugating enzyme E2 G2)
- CSTPP1 (centriolar satellite-associated tubulin polyglutamylase complex regulator 1)
- DZIP3 (DAZ interacting zinc finger protein 3)
- UBE2H (ubiquitin conjugating enzyme E2 H)
- RIPK4 (receptor interacting serine/threonine kinase 4)
- CUEDC2 (CUE domain containing 2)
- ZNF224 (zinc finger protein 224)
- ARL4D (ARF like GTPase 4D)
- TYMS (thymidylate synthetase)
- MKLN1 (muskelin 1)
- UBE2C (ubiquitin conjugating enzyme E2 C)
- MYH15 (myosin heavy chain 15)
- TIMM8B (translocase of inner mitochondrial membrane 8 homolog B)
- JUNB (JunB proto-oncogene, AP-1 transcription factor subunit)
- ZNF304 (zinc finger protein 304)
- PABPC1 (poly(A) binding protein cytoplasmic 1)
- PDSS1 (decaprenyl diphosphate synthase subunit 1)
- IFIH1 (interferon induced with helicase C domain 1)
- CEBPB (CCAAT enhancer binding protein beta)
- GABPB2 (GA binding protein transcription factor subunit beta 2)
- MKRN2 (makorin ring finger protein 2)
- SPC24 (SPC24 component of NDC80 kinetochore complex)
- MOCS2 (molybdenum cofactor synthesis 2)
- PPARG (peroxisome proliferator activated receptor gamma)
- PEG10 (paternally expressed 10)
- BSDC1 (BSD domain containing 1)
- CDC25B (cell division cycle 25B)
- TNFRSF6B (TNF receptor superfamily member 6b)
- DEPDC1B (DEP domain containing 1B)
- NR2F2 (nuclear receptor subfamily 2 group F member 2)
- CDKN3 (cyclin dependent kinase inhibitor 3)
- PEX5 (peroxisomal biogenesis factor 5)
- CDC34 (cell division cycle 34, ubiquitin conjugating enzyme)
- SPAG5 (sperm associated antigen 5)
- FBXO9 (F-box protein 9)
- ATXN2 (ataxin 2)
- STXBP4 (syntaxin binding protein 4)
- MACF1 (microtubule actin crosslinking factor 1)
- ATXN7L3B (ataxin 7 like 3B)
- UHRF1 (ubiquitin like with PHD and ring finger domains 1)
- CBLC (Cbl proto-oncogene C)
- SOX4 (SRY-box transcription factor 4)
- MIS18A (MIS18 kinetochore protein A)
- CDC20 (cell division cycle 20)
- ZGRF1 (zinc finger GRF-type containing 1)
- PRDM4 (PR/SET domain 4)
- ANKRD52 (ankyrin repeat domain 52)
- DEPDC7 (DEP domain containing 7)
- APOL2 (apolipoprotein L2)
- TOB2 (transducer of ERBB2, 2)
- SF1 (splicing factor 1)
- GINS2 (GINS complex subunit 2)
- HASPIN (histone H3 associated protein kinase)
- CPAP (centrosome assembly and centriole elongation protein)
- PTMA (prothymosin alpha)
- BCAR3 (BCAR3 adaptor protein, NSP family member)
- CHRNA5 (cholinergic receptor nicotinic alpha 5 subunit)
- AMD1 (adenosylmethionine decarboxylase 1)
- CENPM (centromere protein M)
